# Ezh2 deficiency mouse GSE1566 sample 168

Organism: Mus musculus
Source: Enrichr library Gene Perturbations from GEO
Set type: genes differentially expressed after knockdown, knockout, mutation or overexpression of the named gene
Resource: http://www.ncbi.nlm.nih.gov/geo/

Up-regulated or higher (269):
1200015M12Rik, 1700023H06Rik, 3930401B19Rik, 9930031P18Rik, A930005H10Rik, Abtb2, AI467606, Ankrd13a, Ap1b1, Apobec3, Atp1b3, Atp6v1d, AW112010, B2m, Bbc3, BC094435, Bex3, Bst2, Btg1, Btla, C230085N15Rik, Calm2, Cblb, Ccl5, Ccnl1,
Ccr7, Cd28, Cd3g, Cd5, Cd6, Cd69, Cd96, Clec2d, Clk1, Cmpk2, Ctla2a, Ctla4, Ctsd, Ctse, Cxcr3, Cxcr4, Cytip, D130062J21Rik, D18ERTD232E, Dapl1, Daxx, Ddit4, Ddx5, Dennd2d, Dgka,
Dnajb1, Dnajb9, Dtx1, Dtx3l, Dusp1, Dusp2, E430024C06RIK, Eef1a1, Eif4a2, Emb, Epsti1, Erdr1x, F2r, Fam111a, Fam3c, Gbp10, Gbp2, Gbp2b, Gbp6, Gbp7, Gbp8, Gdpd3, Gimap1, Gimap4, Gimap6,
Gimap7, Gimap8, Gm10268, Gm10335, Gm12191, Gm14419, Gm15472, Gm16409, Gm20559, Gm3150, Gm5805, Gpr174, Gpr18, Gpr183, Gramd2b, Grap2, Gsto1, H2-M3, H2-Q6, H2-T11-ps, H2ac23, H3f3b, H60a, Helz2, Hmgb2,
Hmgn2-ps1, Hnrnpa2b1, Hnrnpul1, Hsp90aa1, Hspa1a, Hspa1b, Hspa8, Ifi203, Ifi209, Ifi211, Ifi213, Ifi27l2a, Ifi44, Ifi44l, Ifi47, Ifih1, Ifit1, Ifit1bl1, Ifit2, Ifit3, Ifitm3, Ifngr1, Igfbp4, Igtp, Iigp1,
Il18r1, Il27ra, Irf9, Irgm1, Irgm2, Isg15, Isg20, Itm2a, Izumo1r, Jak1, Kcnmb4, Klf2, Klhl6, Klrd1, Kxd1, Lat, Lgals3bp, LOC100503721, LOC100504120, LOC100504949, LOC381765, LOC552906, LOC665506, Lonp1, Ly6a,
Ly6c1, Macf1, Malat1, Malt1, Max, Mbnl1, Mcl1, Mndal, Morf4l1-ps1, Ms4a4c, Ms4a6b, Mx1, Mx2, Myb, Naca, Ndufa1, Noazfp, Nod1, Oas1a, Oas2, Id3, Paip2, Parp12, Parp14, Parp9,
Pcna, Pdcd4, Pde2a, Pde3b, Pdk1, Peli1, Pfn1, Phf11d, Pik3ip1, Plac8, Pnrc1, Ppp1r15a, Prkch, Prpsap2, Cap1, Ptpn12, Rgs1, Rheb, Rnf213, Rpl17, Rpl19, Rpl21, Rpl27a, Rpl37rt, Rpl39-ps1,
Rpl4, Rpl6, Rpl7a, Rpl9, Rplp1, Rplp2, Rps11, Rps12, Rps16-ps2, Rps2, Rps23, Rps24, Rps27a, Rps29, Rps3a1, Rps5, Rps6-ps4, Rps7, Rsad2, Rsrp1, Rtp4, Samd9l, Saraf, Selenop, Sell,
Sla, Sgk1, Sh2d1a, Slfn1, Slfn2, Slfn8, Snord47, Snrk, Snx3, Socs3, Spata13, Srgn, Srsf5, St6gal1, Stat1, Stk17b, Swi5, Tagap1, Tcf7, Tcp11l2, Tgtp1, Tmbim6, Tmem71, Tmsb10, Tmsb4x,
Tnfaip3, Tnip1, Tox2, Trav9d-3, Trim12c, Trim25, Trim30a, Trp53inp1, Tsc22d3, Tvp23b, Txnip, Ubald2, Ubb-ps, Usp18, Washc5, Xaf1, Zbp1, Zfp36l1, Zfp36l2

Down-regulated or lower (331):
1200016E24RIK 2510039O18Rik 2700079J08Rik 5830435N17Rik A130040M12Rik Aamp Abhd11 Ablim1 Abracl Actr2 Actr3 Adgre5 Aldoa Apex1 Appl2 Aprt Arhgap9 Arhgdib Arl4c Arl6ip1 Arln Arpc4 Arpc5 Atp11b Atp5f1a
Atp5f1b Atp5f1d Atp5f1e Atp5me Atp5mf Atp5mj Atp6v1f Atxn7l3 B3galt4 Bmi1 Bola2 C1qbp Calm1 Capg Capns1 Capzb Castor1 Cbx4 Cct6a Cd3d Cd52 Cd7 Cd72 Cd82 Cd8a
Cd8b1 Cdipt Cers2 Cfl1 Chchd1 Chchd10 Chmp2a Cish Clic1 Cln3 Cnn2 Commd4 Cox4i1 Cox6a1 Cox6b1 Cox7a2l Crip1 Csk Csnk2b Cuta Cxcr6 Cyba Cyc1 Dctn3 Dctn5
Ddx39a Def6 Dmac1 Dock11 Dok2 Dph5 Ech1 Eef1g Eef2 Efhd2 Eif2b2 Eif3g Eif3i Eif3k Eif4a1 Elob Elovl5 Emp3 Eno1b Entrep3 Exosc9 Ezh2 Ezr F2rl1 Fam117a
Fam241a Fam78a Fasn Fau Fbl Fermt3 Fli1 Flna Fth1 Ftl1 Fxyd5 Fyb1 Gabarap Gapdh Glipr2 Gm10221 Gm12481 Gm12508 Gm16374 GM19974 Gm2a Gm4076 Gm5526 Gm6402 Gm8225
Gnai2 Gng10 Gpr68 Gpx1 Grk6 Gsk3a Gstp1 H2-Ob Hcst Higd2a Hint1 Hmgcs1 Hnrnpf Hsd17b8 Hspe1 Icam2 Ifi30 Igflr1 Impdh2 Inpp4b Isyna1 Itgae Itgb2 Itgb7 Ivns1abp
Jpt1 Kcnj11 Klk8 Krtcap2 Lasp1 Lbh Lbr Ldha Lgals1 Lime1 LOC100503055 Lrwd1 Lsm4 Lsp1 Lypla2 Man2a2 Map7d1 Mast3 Mat2b Mcm2 Mdh2 Mir682 Mknk2 Mpnd Mrpl23
Mrpl40 Mrps12 Mrps21 Msn Mthfd1l Myh9 Myl12a Myl6 Myo1g Naa38 Nars1 Ndufa3 Ndufb10 Ndufb4c Ndufv3 Neat1 Nedd8 Nherf1 Nhp2 Nkg7 Nme2 Nop10 Nop53 Nprl2 Nt5c
Oaz1 Oaz1-ps Pacs1 Park7 Pcbp1 Pfdn6 Pgk1 Plp2 Polr2l Ppdpf Ppia Ppm1g Ppm1h Ppm1m Ppp1ca Ppp4c Ppt2 Prelid1 Psenen Psmb10 Psmb3 Psmb5 Psmc4 Psme2 Ptpn18
Ptpn6 Ptprcap Pttg1 Rab3a Rabac1 Rac2 Rack1 Ranbp1 Rap1b Rbm3 Rela Rgcc Rgl2 Rgs19 Rmnd5b Rnf167 Rnf7 Romo1 Rpl10 Rpl10a Rpl11 Rpl13a Rpl14 Rpl17-ps10 Rpl18
Rpl22l1 Rpl28 Rpl31-ps12 Rpl32 Rpl34 Rpl35 Rpl35a Rpl36 Rpl36al Rplp0 Rpp21 Rps13 Rps15 Rps19 Rps21 Rps27rt Rps6-ps2 Rps6ka1 Rps8 Rps9 Rrp1 S100a11 S100a6 S1pr1 S1pr4
Sars1 Selplg Sema4a Septin9 Set Sf3b1 Sh3bgrl3 Sharpin Sirt7 Sit1 Slc1a5 Slc25a5 Slc50a1 Smad7 Snrpe Snrpg Snx17 Sp3 Spcs2 Sptan1 Srebf1 Srm Stt3b Sun2 Supt5
Taf9-ps Tbc1d10c Tbcd Tcl1b3 Tecr Tff1 Thy1 Tlr1 Tma7 Tmem123 Tmem234 Tmem50a Tmem87a Tnfrsf18 Tomm6 Lcp1 Tspan31 Tuba1a Tuba4a Twf2 Uqcc5 Uqcrc1 Uqcrh Use1 Vim
Vkorc1 Vps28 Wdr11 Xlr4c Ypel3 Ywhaq

Study: GSE1566
